Sulfatinib_NCI-H23
Homo sapiens, Harmonizome dataset Tahoe Therapeutics Tahoe 100M Perturbation Atlas

Sulfatinib perturbation in NCI-H23 cell line (Tahoe Therapeutics)

Set type: drug perturbation
Association: gene-drug perturbation associations by differential expression of gene following drug perturbation
Measurement: gene expression by RNA-seq

Increased expression (100):
HSP90AB1, ZCCHC7, IMMP2L, NPM1, TPM3, LRPPRC, CCNL1, KCNMA1, TAS2R14, HSPA5, EEF1A1, PRKDC, COPA, PUM2, SNRNP200, WDR43, ANKRD36, ENO1, FMNL2, THSD4, POLR2B, SRRM1, PTK2, DNAJC5, RAD51B,
PDE10A, PPP6R3, SAMD4A, TRA2A, TBC1D5, ITPR2, CSGALNACT1, EXOC4, ZNF638, SMAD3, RBM25, BABAM2, PTPN11, AFF3, PAICS, FXR1, DENND1A, YBX1, CBX5, FAF1, BRD4, ZNF148, PTPRN2, SRRM2, ATP13A3,
MTHFD2, CANX, OGT, PNN, HSP90B1, HERC4, PTEN, CNOT1, HNRNPC, UBE2H, MLLT10, RSF1, CUL3, PPIA, MARCHF7, OGA, HELZ, PRELID2, RBM33, HDGF, TANC2, ZMYM2, CSDE1, KMT2E, TBC1D15,
IPO5, PDIA6, SUPT3H, MSN, FAM168A, BIRC6, HUWE1, RBFOX2, TSR1, SRSF1, UBR4, EP400, NBAS, HIVEP2, CAMTA1, SFPQ, BAZ2A, ZBTB1, ERC1, SUPT16H, TLK1, DHX15, ADAR, WRN, ZNF644

Decreased expression (100):
TFPI2, GAPDH, TMSB10, VIM, ACTG1, RPL38, YBX3, RPL37, MT2A, TPT1, MYL12B, TPI1, PTMA, EGR1, RPS8, RPLP1, RPS21, HNRNPA2B1, RPL26, SLC2A3, RPL35A, AKAP12, RPL23, ACTR2, RPS29,
TM4SF1, ANKRD12, OSMR, STC1, CALM2, RPL12, ELL2, NFE2L2, DDX5, NCAPD2, H3-3B, MYL12A, CAVIN1, RPL9, SEPTIN7, GRAMD1B, RPS15, HLA-B, VDAC1, TUBA1B, BPTF, YWHAB, RPS4X, RPL34, RPL19,
STK4, CTTNBP2NL, RPS27A, TAX1BP1, RIMS2, NAP1L1, SIPA1L1, IGF1R, MCL1, PPFIA1, RPS27, S100A10, RPS6, HSP90AA1, CAP1, RPS20, WSB1, UBB, SMYD3, TUBB4B, IGF2BP3, GNAS, EIF4G3, IGF2, RPS19,
ARPC2, RPS3, ICAM1, HMGA1, SLC25A36, GNB1, TGIF1, RPS10, RPL31, NIPBL, KDM4B, S100A6, RPL5, RPL36, IER3, BSG, RACK1, MAP3K2, RPL30, RPS25, RPL8, HNRNPH1, RPL32, RTN4, RPS2
